# ATF6 KO MOUSE GSE35651 CREEDSID GENE 2662 UP

Organism: Mus musculus (genes given as human orthologs)
Source: ChEA3 benchmark signatures
Content: genes that go up after a single transcription factor is knocked out, knocked down or overexpressed (GEO study)

Genes (179):
CHST12, SLC28A3, ACTL7B, SH3KBP1, SPRY4, BRD4, SYT10, TNRC18, DNM1, ACKR1, BCAT1, MMP3, CD5L, RGMA, C4B, GLIS1, MRGPRF, PDCD1LG2, FN1, FOLR2, PHLDA1, CCNT1, NAPSA, CSF2RBP1, PI16,
KCNJ16, TIMP2, ALDH1A3, SYT8, IGFBP5, GPRC5A, HSPB6, LBP, RASSF5, FCMR, FOSL1, LAPTM5, FOSB, HOXD13, INHBA, FOXN1, SCN1B, SOSTDC1, MTSS2, AQP5, EHD3, RNA28S5, FLT4, SLC15A3, PADI4,
LRRC25, LARS2, ARC, C3, GZMB, UPK3B, CCR3, TRIM55, PAG1, NFIX, CD74, TCF7L1, AICDA, CCR7, ELN, CCL24, S100A9, COL4A1, PLTP, FXYD4, BACH1, FCER1A, CSDC2, F10, OSR1,
FBN2, SLPI, NFIL3, PMEPA1, UNC45B, LRG1, SSH1, CSF1R, CH25H, IL13RA2, CEMIP, SIPA1L3, CMA1, ANPEP, NFE2, IL6, RASL11A, HP, AEBP1, CCL19, CXCL5, GPNMB, LAMA1, SIK1, SVOPL,
NPY, IGFBP4, FURIN, SLC7A5, SOCS3, CCL8, CYP26B1, SLC60A1, KCNA1, FOXP4, GFOD1, CD300LD, CPXM1, HOXD11, COL1A1, CASP14, CST7, C6, MGP, EGR2, ATP10B, SFRP2, ADAMTSL4, PIGT, HOXD10,
CPA3, TGFB1, PYY, RNF183, VSIG1, ADAMTS4, ADAMTS15, AREG, GAPT, EGR1, BCL3, CLIP3, CPM, DNAJB3P, LAG3, GFPT2, ATP12A, RFTN1, PHLDA2, SPINT2, ITGA5, AHDC1, CLU, ATP1B2, TGM1,
PLEC, ATN1, KDM6B, ADGRF1, PLPPR2, DNASE1L3, CHRDL2, SOD3, TGM3, GRN, SLC7A11, IL2RG, CMIP, BCL9L, CHAC1, SULT1E1, S100A8, MAN1C1, CCND2, HAS1, CLEC10A, CDH13, KRT36, PITX1, EMILIN2,
CREB3L2, TNNT2, PLA2G4F, IL11
